# Genes Changed In Foxp2/Olfm3-expressing Neurons Of R6/2 Vs WT PMID32681824

Organism: Homo sapiens
Source: Enrichr library HDSigDB Human 2021
Set type: gene signatures collected for Huntington's disease research
Resource: https://www.hdinhd.org/

Genes (853):
ABAT, ABCB9, ABI2, ABL2, ABLIM2, ACADSB, ACTN2, ACTR3B, ACVR1C, ACYP2, ADAMTS17, ADAMTS3, ADAMTSL1, ADCY5, ADCY9, ADD2, ADGRB1, ADGRB2, ADGRB3, ADGRL3, AGBL4, AGFG2, AHCYL2, AHI1, AKAP6,
ALCAM, ALK, ANK2, ANK3, ANKRD12, ANKRD33B, ANKS1B, ANO3, APBB2, APC, ARB2A, AREL1, ARF3, ARHGAP10, ARHGAP26, ARHGAP32, ARHGAP33, ARHGEF2, ARHGEF3, ARHGEF9, ARID5B, ARMC9, ARNT2, ARPP19, ARPP21,
ASIC2, ASTN1, ATAD2B, ATP1A1, ATP1A3, ATP1B3, ATP2A2, ATP2B1, ATP2B2, ATP2B4, ATP2C1, ATP8A1, ATXN1, AUTS2, B3GALT1, BACH2, BAIAP2, BAZ2B, BBX, BCL11B, BCR, BICD1, BRINP1, BRINP2, BRINP3,
BTAF1, C1QTNF4, C2CD2, CA10, CA11, CACNA1B, CACNA1C, CACNA1I, CACNA2D1, CACNA2D3, CACNB2, CACNB4, CACNG3, CACNG4, CADM1, CADM2, CALM2, CALM3, CALN1, CAMK1D, CAMK2A, CAMK2B, CAMK2D, CAMK4, CAMKK2,
CAMKV, CAP2, CASZ1, CATSPERE, CBFA2T3, CCDC187, CCDC85A, CCNL2, CCSER1, CDC42BPA, CDH10, CDH11, CDH12, CDH13, CDH18, CDH2, CDH22, CDH9, CDK14, CDK17, CELF2, CELF4, CELF5, CFAP20DC, CFAP54,
CHD4, CHD9, CHN1, CHN2, CHST11, CHST9, CKB, CLASP1, CLASP2, CLSTN2, CLSTN3, CMIP, CNKSR2, CNOT2, CNR1, CNTN3, CNTN4, CNTN5, CNTN6, CNTNAP2, CNTNAP3, CNTNAP3B, CNTNAP3C, CNTNAP5, COG5,
COL27A1, COQ10B, CPEB2, CPEB3, CPLX2, CPNE5, CRACDL, CREBBP, CSMD2, CSMD3, CTNNA3, CTTNBP2, CUX1, CUX2, CX3CL1, CYLD, CYP46A1, CYRIA, DAB1, DCAF5, DCLK1, DDX5, DENND1A, DENND4A, DEPTOR,
DGKB, DGKG, DGKH, DGKZ, DIAPH2, DIP2B, DIP2C, DLGAP2, DLGAP3, DLGAP4, DMD, DMXL1, DNAAF9, DNAJC1, DNMT3A, DOCK10, DOCK3, DOK6, DPP10, DPP6, DPYD, DRD1, DSCAM, DSCAML1, DTNA,
DTNB, DYNC1I1, EDIL3, EEF1A1, EEF1A1P5, EFR3B, EGFEM1P, EHBP1, EIF4G3, ELAPOR1, ELAVL3, ELMO1, ELMOD1, EML1, EML6, ENAH, ENOX1, EPB41L3, EPHA4, EPHA5, EPHA6, EPHA7, EPHB1, ERBB4, ERC1,
ERC2, EXOC6B, EXT1, FAM110B, FAM135B, FAM184B, FAM193A, FAM219A, FARP1, FBXL17, FCHSD2, FGD4, FGF12, FGF13, FGF14, FHIT, FMNL2, FNBP1L, FNDC3B, FNIP2, FOXN3, FOXP1, FOXP2, FRAS1, FRMD4A,
FRMD4B, FRMD5, FRMPD4, FRY, FUS, GABRA2, GABRA4, GABRB1, GABRB3, GABRG3, GAD1, GAD2, GALNT1, GALNT13, GALNT17, GALNT18, GALNTL6, GARNL3, GAS7, GBF1, GDPD5, GFOD1, GHR, GLP2R, GLS,
GMDS, GNAL, GNAQ, GNAS, GNB5, GNG7, GPATCH8, GPC6, GPHN, GPM6A, GPM6B, GPR149, GPR158, GPR63, GPR83, GPR88, GPRIN3, GRAMD1B, GRIA1, GRIA2, GRIA3, GRIA4, GRID1, GRID2, GRIK2,
GRIK5, GRIN1, GRIN2A, GRIN2B, GRIP1, GRIPAP1, GRM3, GRM5, GRM7, GRM8, GSG1L, GSK3B, GUF1, GULP1, HAP1, HCN1, HDAC9, HECW2, HELZ, HERC1, HIVEP2, HIVEP3, HLF, HOMER1, HS3ST4,
HS6ST2, HSPA8, HTR4, ICAM5, IGF1R, IGSF21, IGSF9B, IKZF2, IL1RAPL1, ILDR2, INF2, INPP4B, IQSEC1, IRF2, ITCH, ITGA11, ITGA5, ITPKA, ITPR1, IVNS1ABP, JAKMIP1, JARID2, JAZF1, JCAD, JPH4,
KALRN, KANK3, KANSL1, KAZN, KCNAB1, KCNB1, KCNB2, KCNC2, KCND2, KCNH1, KCNH7, KCNIP2, KCNIP3, KCNIP4, KCNK2, KCNN2, KCNQ3, KCNQ5, KCNT2, KCTD1, KCTD16, KDM3A, KDM6A, KHDRBS3, KIAA0232,
KIAA1217, KIAA1549L, KIF17, KIF1B, KIRREL3, KLC1, KLF12, KLF9, KLHDC10, KLHL2, KLHL29, KMT5B, KSR2, LHFPL3, LIN7A, LINGO2, LIX1, LMO4, LMTK2, LPP, LRCH3, LRFN2, LRFN5, LRIG2, LRRC49,
LRRC7, LRRFIP1, LRRK2, LRRTM4, LRTM1, LSAMP, LYNX1, LYNX1-SLURP2, LZTS1, LZTS3, MACROD1, MAGI2, MAGI3, MAP2, MAP2K1, MAPK1, MAPK10, MAPK4, MAPT, MARK1, MARK2, MARK3, MAT2A, MATK, MCTP1,
MDFIC, MDGA1, MDGA2, MDK, MED12L, MED13L, MEF2D, MEI4, MEIS1, MEIS2, MEMO1, MEST, MGAT4C, MGLL, MICAL3, MICU1, MID1, MITF, MIX23, MKLN1, MME, MPP7, MPPED2, MRAS, MSANTD2,
MSANTD3-TMEFF1, MSI2, MSRA, MT-CO1, MT-CO3, MTCL1, MTUS2, MYH10, MYO16, MYT1L, NALCN, NAV2, NAV3, NBEA, NCAM2, NCOA2, NDRG4, NEBL, NECAB1, NEDD4L, NEGR1, NELL1, NETO1, NETO2, NFATC2,
NGEF, NHSL2, NIN, NIPAL2, NKAIN2, NKAIN3, NLGN1, NNAT, NOPCHAP1, NOS1AP, NPAS2, NPAS3, NPTN, NR4A1, NR6A1, NRCAM, NRG1, NRG3, NRGN, NRXN3, NSD3, NSF, NSG2, NTM, NTRK2,
NTRK3, NUP93, NXPE4, OGT, OLFM3, OPCML, OSBP2, OSBPL8, OSBPL9, OTOF, OTUD7A, OXCT1, P2RY14, P4HA1, PACSIN1, PAFAH1B1, PAK5, PAN3, PARD3, PARP8, PBX3, PCDH11X, PCDH11Y, PCDH15, PCDH17,
PCDH7, PCDH9, PCP4, PCSK1N, PCSK2, PDCD4, PDE10A, PDE1A, PDE1B, PDE4A, PDE4B, PDE4D, PDE4DIP, PDE7B, PDE8A, PDE8B, PDE9A, PDIA5, PDSS2, PDZD2, PDZRN4, PELI2, PENK, PEX5L, PHACTR1,
PHC2, PHF20L1, PHF21A, PI4KA, PID1, PIK3C2B, PITPNC1, PKIG, PLA2G3, PLCB1, PLCB4, PLCL1, PLCL2, PLCXD3, PLEKHA5, PLEKHG5, PLPPR1, PLPPR5, PLXDC1, PLXDC2, PLXNA4, PMEPA1, PPARGC1B, PPFIA2, PPM1H,
PPP1R16B, PPP1R1A, PPP1R1B, PPP1R2, PPP1R2B, PPP1R2P1, PPP1R9A, PPP2R2A, PPP2R2B, PPP2R3A, PPP3CA, PPP4R4, PPP6R3, PRELID3A, PRICKLE1, PRICKLE2, PRKAR2B, PRKCA, PRKCB, PRKCE, PRKD1, PRKG1, PRRC2C, PSD3, PSME4,
PTBP2, PTCHD1, PTK2B, PTPN5, PTPRD, PTPRE, PTPRG, PTPRM, PTPRN, PTPRN2, PTPRS, PUM1, QTMAN, R3HDM1, R3HDM2, RAB3B, RAB40A, RAB40AL, RAB40B, RABGAP1L, RALGAPA2, RALYL, RAMP1, RANBP17, RAP1GAP,
RAPGEF4, RARB, RASAL2, RASGEF1A, RASGEF1B, RASGRP1, RASSF8, RBFOX1, RBFOX3, RBM20, RBM39, RBM5, RBM6, RBMS1, RBMS3, RCAN2, REEP1, RERE, REV3L, RGS17, RGS20, RGS7BP, RGS8, RGS9, RHBDL3,
RHOBTB2, RIC8B, RIMBP2, RIMS1, RNF112, RNF150, RNF216, ROBO1, ROCK1, RPH3A, RPS6KA2, RPS6KA3, RSRC1, RSRP1, RTN3, RUFY3, RUNX1T1, RUNX2, RXRG, RYR1, RYR2, RYR3, S100PBP, SAMD12, SCAMP1,
SCAPER, SCARB1, SCN2A, SCN4B, SCN9A, SEC14L1, SEMA3A, SEMA3E, SEMA5A, SEMA5B, SEMA6D, SENP6, SERPINE2, SESN3, SETBP1, SEZ6, SFMBT2, SGCD, SGIP1, SH3GL2, SH3GL3, SH3PXD2A, SH3RF3, SHANK3, SHC3,
SHISA9, SIPA1L1, SLC22A3, SLC24A2, SLC24A4, SLC2A13, SLC2A14, SLC2A3, SLC35F1, SLC35F3, SLC44A1, SLC44A5, SLC4A4, SLC6A6, SLC8A1, SLC8A2, SLIT1, SLIT2, SLIT3, SMAD3, SMCHD1, SMYD3, SNRNP48, SNTB2, SNTG1,
SOBP, SOCS2, SORBS1, SORBS2, SORCS1, SORCS2, SORL1, SORT1, SOS2, SPAG5, SPEG, SPHKAP, SPOCK1, SPON1, SPRED1, SPRED2, SPTB, SPTBN4, SRCIN1, SREBF2, SRGAP1, SRGAP2, SRGAP3, SRRM3, SSBP2,
SSBP4, ST7, ST7L, STAG1, STAU2, STK3, STOX2, STRIP2, STRN, STRN3, STUM, STXBP5L, SUPT3H, SV2C, SVOP, SYNDIG1, SYNDIG1L, SYNE1, SYT1, SYT16, SYT6, TAC1, TACC1, TACR1, TAF15,
TANC2, TBC1D8, TCF4, TEF, TENM3, TENM4, TESC, TGFA, THSD4, THSD7A, TIAM1, TLL1, TLN2, TMEFF1, TMEM117, TMEM132B, TMEM178B, TMEM191B, TMEM191C, TMEM196, TMOD1, TMTC4, TNR, TNRC6B, TNRC6C,
TOX, TRA2A, TRIM35, TRIM9, TRIO, TRIP12, TRIP4, TRPC7, TRPM3, TSHZ1, TSNAX, TTC19, TTC28, TTR, TTYH1, UBE3A, UBL3, UBR5, ULK4, UNC13A, UNC13C, UNC79, USP34, UTRN, UTY,
VIPR1, VPS13A, WDFY3, WIPF3, WSCD2, WWC1, XKR4, XKR6, XPR1, XRN1, XYLT1, YIPF1, YPEL2, YWHAE, ZBTB20, ZC3H12B, ZDHHC14, ZFHX3, ZFHX4, ZFYVE28, ZMYM4, ZMYND8, ZNF385B, ZNF704, ZNF804A,
ZNF804B, ZNRF1, ZSWIM5

Study: PMID:32681824
